LJI308_NCI-H1573
Homo sapiens, Harmonizome dataset Tahoe Therapeutics Tahoe 100M Perturbation Atlas

LJI308 perturbation in NCI-H1573 cell line (Tahoe Therapeutics)

Set type: drug perturbation
Association: gene-drug perturbation associations by differential expression of gene following drug perturbation
Measurement: gene expression by RNA-seq

Increased expression (100):
- GAPDH (glyceraldehyde-3-phosphate dehydrogenase)
- HSP90B1 (heat shock protein 90 beta family member 1)
- ASPH (aspartate beta-hydroxylase)
- EGFR (epidermal growth factor receptor)
- ENO1 (enolase 1)
- PTMA (prothymosin alpha)
- LDHA (lactate dehydrogenase A)
- FTL (ferritin light chain)
- MT2A (metallothionein 2A)
- MCL1 (MCL1 apoptosis regulator, BCL2 family member)
- HNRNPA2B1 (heterogeneous nuclear ribonucleoprotein A2/B1)
- HSPA5 (heat shock protein family A (Hsp70) member 5)
- ARIH1 (ariadne RBR E3 ubiquitin protein ligase 1)
- PKM (pyruvate kinase M1/2)
- GRAMD1B (GRAM domain containing 1B)
- RPL37A (ribosomal protein L37a)
- CEACAM6 (CEA cell adhesion molecule 6)
- S100A10 (S100 calcium binding protein A10)
- SEMA3C (semaphorin 3C)
- DSCAM (DS cell adhesion molecule)
- INTS6 (integrator complex subunit 6)
- SPAG9 (sperm associated antigen 9)
- S100P (S100 calcium binding protein P)
- SEC61G (SEC61 translocon subunit gamma)
- PGK1 (phosphoglycerate kinase 1)
- IGFBP5 (insulin like growth factor binding protein 5)
- HERC4 (HECT and RLD domain containing E3 ubiquitin protein ligase 4)
- IFI6 (interferon alpha inducible protein 6)
- HOMER1 (homer scaffold protein 1)
- ANXA2 (annexin A2)
- CALR (calreticulin)
- RPS3 (ribosomal protein S3)
- ZSWIM6 (zinc finger SWIM-type containing 6)
- THSD4 (thrombospondin type 1 domain containing 4)
- RPS12 (ribosomal protein S12)
- MORF4L2 (mortality factor 4 like 2)
- TMSB10 (thymosin beta 10)
- NSUN6 (NOP2/Sun RNA methyltransferase 6)
- GPRC5A (G protein-coupled receptor class C group 5 member A)
- LOC112694756 (uncharaterized LOC112694756)
- EXT1 (exostosin glycosyltransferase 1)
- LMO7 (LIM domain 7)
- CD55 (CD55 molecule (Cromer blood group))
- ACTG1 (actin gamma 1)
- CANX (calnexin)
- HYOU1 (hypoxia up-regulated 1)
- RPS8 (ribosomal protein S8)
- GOLGB1 (golgin B1)
- APLP2 (amyloid beta precursor like protein 2)
- PDLIM5 (PDZ and LIM domain 5)
- CXCL8 (C-X-C motif chemokine ligand 8)
- AHNAK (AHNAK nucleoprotein)
- AGAP1 (ArfGAP with GTPase domain, ankyrin repeat and PH domain 1)
- TPT1 (tumor protein, translationally-controlled 1)
- RPL4 (ribosomal protein L4)
- RPS25 (ribosomal protein S25)
- UBC (ubiquitin C)
- LAMC2 (laminin subunit gamma 2)
- ITGB1 (integrin subunit beta 1)
- ERRFI1 (ERBB receptor feedback inhibitor 1)
- CALM1 (calmodulin 1)
- TXNRD1 (thioredoxin reductase 1)
- MYL6 (myosin light chain 6)
- FZR1 (fizzy and cell division cycle 20 related 1)
- PABPC1 (poly(A) binding protein cytoplasmic 1)
- BZW1 (basic leucine zipper and W2 domains 1)
- EZR (ezrin)
- MYOF (myoferlin)
- MYO1E (myosin IE)
- TPI1 (triosephosphate isomerase 1)
- EIF1 (eukaryotic translation initiation factor 1)
- MAP3K13 (mitogen-activated protein kinase kinase kinase 13)
- ABL2 (ABL proto-oncogene 2, non-receptor tyrosine kinase)
- HDLBP (high density lipoprotein binding protein)
- SEC31A (SEC31 homolog A, COPII component)
- RPS6 (ribosomal protein S6)
- CSNK1A1 (casein kinase 1 alpha 1)
- PDE4D (phosphodiesterase 4D)
- RABGEF1 (RAB guanine nucleotide exchange factor 1)
- RPL31 (ribosomal protein L31)
- SIK3 (SIK family kinase 3)
- MYH9 (myosin heavy chain 9)
- SLTM (SAFB like transcription modulator)
- MAP7 (microtubule associated protein 7)
- CEACAM5 (CEA cell adhesion molecule 5)
- TES (testin LIM domain protein)
- PATJ (PATJ crumbs cell polarity complex component)
- TMTC2 (transmembrane O-mannosyltransferase targeting cadherins 2)
- RPLP1 (ribosomal protein lateral stalk subunit P1)
- ELL2 (elongation factor for RNA polymerase II 2)
- MKNK2 (MAPK interacting serine/threonine kinase 2)
- RPS24 (ribosomal protein S24)
- DNAJC3 (DnaJ heat shock protein family (Hsp40) member C3)
- TJP1 (tight junction protein 1)
- RPS17 (ribosomal protein S17)
- FBXO11 (F-box protein 11)
- RPS27A (ribosomal protein S27a)
- PCBP2 (poly(rC) binding protein 2)
- NABP1 (nucleic acid binding protein 1)
- PITPNC1 (phosphatidylinositol transfer protein cytoplasmic 1)

Decreased expression (100):
- ERO1A (endoplasmic reticulum oxidoreductase 1 alpha)
- PHLDA1 (pleckstrin homology like domain family A member 1)
- BIRC3 (baculoviral IAP repeat containing 3)
- CAV1 (caveolin 1)
- NAMPT (nicotinamide phosphoribosyltransferase)
- RICTOR (RPTOR independent companion of MTOR complex 2)
- PTPN12 (protein tyrosine phosphatase non-receptor type 12)
- TMEM165 (transmembrane protein 165)
- ITSN2 (intersectin 2)
- TNRC6A (trinucleotide repeat containing adaptor 6A)
- FAM13A (family with sequence similarity 13 member A)
- MT1X (metallothionein 1X)
- PTGS2 (prostaglandin-endoperoxide synthase 2)
- FTH1 (ferritin heavy chain 1)
- FOSL1 (FOS like 1, AP-1 transcription factor subunit)
- FHIP1A (FHF complex subunit HOOK interacting protein 1A)
- NFKBIA (NFKB inhibitor alpha)
- SLMAP (sarcolemma associated protein)
- NFKB1 (nuclear factor kappa B subunit 1)
- RNF145 (ring finger protein 145)
- TNS3 (tensin 3)
- EFNA5 (ephrin A5)
- PIAS1 (protein inhibitor of activated STAT 1)
- UVRAG (UV radiation resistance associated)
- ARRDC3 (arrestin domain containing 3)
- CP (ceruloplasmin)
- SOD2 (superoxide dismutase 2)
- USP3 (ubiquitin specific peptidase 3)
- PMP22 (peripheral myelin protein 22)
- NDE1 (nudE neurodevelopment protein 1)
- ZMYND8 (zinc finger MYND-type containing 8)
- PTEN (phosphatase and tensin homolog)
- CYFIP1 (cytoplasmic FMR1 interacting protein 1)
- AP3S1 (adaptor related protein complex 3 subunit sigma 1)
- GULP1 (GULP PTB domain containing engulfment adaptor 1)
- MCTP1 (multiple C2 and transmembrane domain containing 1)
- MAP3K5 (mitogen-activated protein kinase kinase kinase 5)
- CDCP1 (CUB domain containing protein 1)
- MARK3 (microtubule affinity regulating kinase 3)
- IFNAR2 (interferon alpha and beta receptor subunit 2)
- LRRC8C (leucine rich repeat containing 8 VRAC subunit C)
- ATG7 (autophagy related 7)
- LGR4 (leucine rich repeat containing G protein-coupled receptor 4)
- DYRK1A (dual specificity tyrosine phosphorylation regulated kinase 1A)
- RCOR3 (REST corepressor 3)
- SPPL3 (signal peptide peptidase like 3)
- UBA6 (ubiquitin like modifier activating enzyme 6)
- NUP54 (nucleoporin 54)
- ABLIM1 (actin binding LIM protein 1)
- ATP13A3 (ATPase 13A3)
- CPAMD8 (C3 and PZP like alpha-2-macroglobulin domain containing 8)
- ZC3H6 (zinc finger CCCH-type containing 6)
- NDUFV2 (NADH:ubiquinone oxidoreductase core subunit V2)
- ETS1 (ETS proto-oncogene 1, transcription factor)
- PARD3 (par-3 family cell polarity regulator)
- ADGRA3 (adhesion G protein-coupled receptor A3)
- RBM26 (RNA binding motif protein 26)
- IRS2 (insulin receptor substrate 2)
- UBE2E2 (ubiquitin conjugating enzyme E2 E2)
- SMAD3 (SMAD family member 3)
- SCAF11 (SR-related CTD associated factor 11)
- PPP3R1 (protein phosphatase 3 regulatory subunit B, alpha)
- IGF2 (insulin like growth factor 2)
- KNOP1 (lysine rich nucleolar protein 1)
- MARK2 (microtubule affinity regulating kinase 2)
- ANKRD28 (ankyrin repeat domain 28)
- MKI67 (marker of proliferation Ki-67)
- SERPINB1 (serpin family B member 1)
- IFNAR1 (interferon alpha and beta receptor subunit 1)
- NAA15 (N-alpha-acetyltransferase 15, NatA auxiliary subunit)
- CPNE8 (copine 8)
- CAB39 (calcium binding protein 39)
- CABLES1 (Cdk5 and Abl enzyme substrate 1)
- KCMF1 (potassium channel modulatory factor 1)
- GORASP2 (golgi reassembly stacking protein 2)
- SLC11A2 (solute carrier family 11 member 2)
- VGLL4 (vestigial like family member 4)
- VPS26C (VPS26 endosomal protein sorting factor C)
- FBXO42 (F-box protein 42)
- IGF2R (insulin like growth factor 2 receptor)
- RNASE3 (ribonuclease A family member 3)
- SEMA4B (semaphorin 4B)
- ADAM28 (ADAM metallopeptidase domain 28)
- SLC9A8 (solute carrier family 9 member A8)
- SEC24B (SEC24 homolog B, COPII component)
- NUDT3 (nudix hydrolase 3)
- TBK1 (TANK binding kinase 1)
- MLF1 (myeloid leukemia factor 1)
- OSBPL9 (oxysterol binding protein like 9)
- ALCAM (activated leukocyte cell adhesion molecule)
- SPIRE1 (spire type actin nucleation factor 1)
- TCERG1 (transcription elongation regulator 1)
- TRAF3 (TNF receptor associated factor 3)
- BACE2 (beta-secretase 2)
- MTMR12 (myotubularin related protein 12)
- NCOA6 (nuclear receptor coactivator 6)
- ARHGAP21 (Rho GTPase activating protein 21)
- EPS15 (epidermal growth factor receptor pathway substrate 15)
- ZFP36 (ZFP36 zinc finger CCCH-type)
- CNOT9 (CCR4-NOT transcription complex subunit 9)
